Gene set: CRCGN014_HEPG2_24H:H24
Species: Homo sapiens
Database: Harmonizome dataset Carcinogenome Chemical Perturbation Carcinogenicity Signatures
Description: (3r,4r,5r,13ar,13br)-4,5-dihydroxy-3,4,5-trimethyl-4,5,8,10,12,13,13a,13b-octahydro-2h-[1,6]dioxacycloundecino[2,3,4-gh]pyrrolizine-2,6(3h)-dione 21.24 um perturbation at 24 h in HEPG2 (Carcinogenome)
Set type: small molecule perturbation
Association: gene-small molecule perturbation associations by differential expression of gene following small molecule perturbation
Measurement: gene expression by L1000 assay

Increased expression (1000):
PPP1R13B, HERC6, MSRA, RELB, INPP4B, MAMLD1, SYNE2, UBQLN2, LAGE3, GHR, HLA-DMA, FOXO4, AMDHD2, KLHL21, LOXL1, DYRK3, PRKX, STAP2, P4HTM, INTS3, MYLK, MCOLN1, PNKP, CXCL2, SNAP25,
PHKG2, BACE2, SUV39H1, ADRB2, ADGRE5, ATP11B, MLLT11, ABCC5, E2F2, GNAI1, RPL39L, PLCB3, EGF, C2CD2, ST3GAL5, BZW2, CIAO3, SMIM40, PLS1, DHX29, ANO10, STK10, MINDY1, CRYGA, LPAR2,
VAV3, OXCT1, CCDC92, NR1H2, HDGFL3, NHERF4, PFKL, HOXA10, NR3C1, NPY4R2, PRKCQ, GATA3, GSTZ1, B3GAT3, NAP1L2, PPARG, CARMIL1, GMIP, MRM1, CDK5R1, WRNIP1, EPHB2, KCNH4, EMX1, EPN2,
LGI2, SLC27A3, FRAS1, CSN1S1, B4GALNT1, AIPL1, TREH, TRAPPC10, EFR3B, NHLH1, TAAR2, CSK, TSPO2, KCNK1, CASR, INKA2, DGKG, CCL2, RALYL, SGCB, DRP2, SLC14A2, PEX12, HROB, INA,
PLA2G3, CCDC85B, BMP3, TRPA1, SNAI1, CAMTA2, PRRG3, RAPGEF1, KIR2DL4, CEND1, KRTAP2-3, SLC9A3, GPT, KLRC1, IFNW1, HOXA2, CACNG2, ABHD6, MAGEC1, RPS6KA6, CLCN2, OR3A3, IRF5, OR10H3, IL3RA,
ARHGAP4, SLC6A5, SPTLC2, TRHR, CHRM2, PRDM5, SLC5A2, AMHR2, KCNJ10, PEX11A, DENND2D, ZNF507, CCDC177, SLC75A1, SPIN2A, TCF21, NEUROG3, IQSEC3, PCDHA3, GABRB2, TMPRSS5, BTNL3, ZBTB35, HEYL, ADAM30,
OR7A17, VIPR2, ZNF589, LIM2, POU4F2, RASA4, CCDC57, TUBAL3, KIF17, RFX3, CYP4F12, TIAM1, CCL1, HCN4, PDZD7, IKZF2, TRIM6-TRIM34, TBXA2R, A4GNT, KPLCE, GFM1, SH3GL2, TMEM143, KCNAB3, SSX3,
ACE2, DMTF1, PTPRN, CCDC134, LYN, SLC9A5, NDUFAF5, ODAD2, SEMA6B, CRB1, IQSEC2, ETV1, PAX7, NCR1, NYX, DGKQ, TAS2R3, IKZF4, MAGEC2, GPATCH8, OR7A10, G6PC2, PDE11A, BSN, NECAB2,
GALNT8, OR5I1, KRT38, SLC18A1, CLCA1, VWA7, STEEP1, OR1E1, CHMP6, NAA11, GPRIN2, ITK, SLC34A1, COL4A1, SYNGR4, LOC102725023, KIR2DS4, KIF5C, LALBA, KRT35, GOLGA6B, CCDC9, PRH1-TAS2R14, SLC24A4, FRMD1,
PGP, KCND1, KLRC4-KLRK1, POF1B, MMP17, NANOS3, GRM6, DLX6, COLQ, CLDN14, ZNF639, MAPK8IP3, EPHB1, GPR63, NTNG2, UTY, KCNJ1, ANXA13, INSL4, ASPA, KRT12, PCDHA2, NPHS1, P2RX2, TFDP3,
MYO19, GJA9, MAPK7, KCTD17, ATP6V1G2, TRPM6, ST8SIA5, KCNIP2, OR10J1, CASP10, PRAMEF13, ZNF654, OCM2, ZNF835, PYHIN1, SRC, KLRD1, ROBO3, POM121L2, KLRC4, CRYGB, UGT2B15, TAS2R13, CDH9, GUCY2F,
TCP10L, MC5R, PKDREJ, GJC2, SSTR2, ADAMTS6, ETS1, LGALS14, PRX, CDHR5, PICK1, GNGT2, ACSL6, GRAMD1B, B3GALT5, CDH20, NAP1L3, ATP2B1, EXOC6B, IL22, RNF122, SEMA7A, CAPN5, ADRB3, PRDM11,
OR1F1, IL25, FOXH1, SLC2A11, ULBP1, OR11A1, PIK3R5, TDRKH, ZIC4, MYO16, ZNF254, CALCB, IL9R, BTN1A1, CACNA1B, OR3A1, OR1E2, SLC5A7, PDE6A, MEPE, CBL, CNTNAP3B, MAP7, POU6F1, GBX1,
ALX4, KDM5A, GFRA4, KIR3DL1, INF2, MYO1A, CA7, PEX26, MYOZ3, GDAP2, DUSP28, ATP7A, ZDHHC14, S1PR5, N4BP3, KLRC3, HEPH, BMP10, CAMK1G, CAMK4, HOXC5, SLC12A1, PPP1R37, KIF25, UGT2B17,
ZNF287, CHRNA10, ENOPH1, UBE2O, PRKCE, TGM3, ZNF226, LOC124907090, PAPPA, TRPV5, NEU3, APBA1, PRDM8, EPHA3, REEP2, USH1C, TAS2R8, KCNJ6, PPFIA2, KIAA1614, GNAT2, KCTD11, IGHMBP2, HTR3B, EXTL1,
FOXE3, ZAP70, CELA2B, ASCL3, POMT2, CNTN1, DRD2, HTR1B, PID1, KLHL36, SLC2A4, KCNA10, SLC26A1, ATP10A, DNAJB2, SLC22A3, GYPE, GABRQ, MAST2, GPR132, SH2D3C, SP4, SCN10A, KIF26B, GAGE1,
UMOD, CD247, GRIN2B, DNAH2, SPIN2B, OR7E24, EDN2, APOL5, FBXO22, EN2, ADAM21, NLRP1, TRIM10, NRIP2, MTNR1A, HTR1E, PSORS1C2, AMN, NANOS1, SLC6A11, PNLIPRP2, AMH, OR1G1, TPSD1, CHRM4,
SDHB, REG3A, KIR2DS2, BBS7, KCNA4, MPPED1, ADAMTS9, LIMD2, PHF13, TM4SF4, CABP5, CUBN, HEMK2, CAPN1, ABCG1, OPN1SW, CCL27, GML, OR7C2, OR1D2, GPR50, TRAIP, KRTAP1-3, TREX2, CYP2R1,
CHRNB3, CARD14, NALF1, MFSD6, ZNF280A, LRRC19, FSCN2, MS4A5, FOXD2, CLDN17, SHOX, OTC, PBLD, CDH8, SLC6A7, REG1A, FASLG, NMBR, CER1, NSG2, GJA3, GABRB3, RUNDC3A, HNF1B, KRTAP5-3,
SH3BP1, TNFRSF8, IL36A, DIO3, CCT8L2, TAF1C, SLC16A4, HS3ST3B1, AQP2, OR2F1, GNRH2, RHCE, HNF4G, IL1RAPL2, HHLA2, DPF1, RRH, L1CAM, MELK, PCSK2, MTMR10, CD244, OR2H1, MOK, CLUL1,
LGALS4, NKX2-5, TESMIN, ZZEF1, BORCS6, SIGLEC8, EVC, UPK2, LINS1, CASS4, NPR1, PCDHGB5, ZNF442, NPHS2, FSHR, IL5, UNC13A, NPPA, NR1I3, TTC21B, LILRB5, IL12A, KLRG1, TEX11, CCKBR,
PSORS1C1, GEMIN7, CEP41, PCDHB1, KCNJ9, ZCWPW1, HAVCR1, ZNF235, MRLN, NR2C2, DLGAP2, CLIP2, OPN1MW3, BEST2, ENGASE, LCE2B, CD40LG, HR, KCNQ4, NOL3, LNPEP, LY9, INPP4A, ZNF343, TULP1,
LINC02210-CRHR1, CUEDC1, MGAM2, TAC3, GPR45, TEX13A, FAM246A, CALCR, KIAA0319, DYNC1I1, PHF24, PARP11, CRYBA4, KRT85, CCDC82, B4GALT6, FBXW10B, CNTN5, UPK1A, CXCR2, KIF24, BRWD1, MMP2, FGF16, ACTL6B,
LOC100996750, MACO1, CXCR1, HCFC1, NEUROD2, AGAP2, CHN1, ALG13, AHSP, GCM1, S1PR4, OR2J3, P2RX6, SNCB, CDSN, TRPV1, UGT1A10, WNT3, TAAR5, MYBPC3, GCNT4, ZG16, PAX1, KLRB1, PPP2R5B,
IL18BP, DOK4, ZNF280B, YIF1B, TEX28, ARSA, DCHS2, ACBD4, RAB21, KCNK13, SPATA31A3, PLCL2, CYP2C9, OSBPL7, NMNAT2, FNDC8, KLHL1, OR2B6, TRHDE, PWP2, HAAO, IDE, REEP4, SLC7A4, CCDC121,
IL11, RAB4B, THSD7A, AP1B1, SEPTIN4, ARHGDIG, CPA2, PTGIR, KIFC3, CLEC4E, SLC22A2, TPSG1, BCAS2, PSMC3IP, ADAM22, TSSK1B, SYT1, KRT33B, TMEM156, HAND2, HYDIN, AJAP1, PRKG2, GFRA2, TSHB,
MTM1, CRHR2, PDE6B, KRT32, ADAM18, PRKN, LGSN, ZNF236, KRT9, PRDM13, DSCAM, ALK, CCN3, NRG1, GC, CEACAM4, VRTN, RASAL1, NDST3, PRMT8, SLC35C1, SOX2, JADE2, OMP, BMP2,
REM1, MCTP2, ADM2, SYN2, GIPR, CEP72, CD209, GP5, CCDC87, IKBKE, GNG3, OR1A1, SPATA2L, PNMA3, RAB40A, NTN1, BMP15, FMNL1, BHMT, ZSCAN2, BICRA, MYO9B, PTP4A3, SPTBN5, GRK1,
TCIRG1, BRF1, HPCAL4, DGKB, RUNX2, KCNC4, FOXB1, AQP8, GRIK3, CCKAR, STK32B, ADAM2, DLL3, OR1D4, HYI, CEBPD, KRT83, RFX1, LGALS13, CHRNG, PLA2G6, PRDM9, SLC37A1, CRMP1, MMP27,
PAX5, SRY, ARRB1, TRPM4, SCN3A, RHD, SLC25A14, CACNA1E, EMC10, PCDHGA11, SSX5, PTH1R, AANAT, FOXF1, CD180, DYNLT3, EPHX2, DNASE1, CETN1, ALOXE3, GNG13, PRKCH, ANKRD34C, ITPK1, B3GALT4,
GRM1, SLC22A13, KEL, GAPDHS, E4F1, WDR55, ADAM11, SLC28A2, TRIM62, NKX6-1, IL10, PTGDR, CBX2, SLC13A1, ASB4, ARL14, BICDL1, PARD6B, NPHP1, PAQR3, CD8A, ATP13A2, NEURL1, GPRASP1, LINC02854,
GUCY2C, CETP, STXBP5L, ATOH1, ALDOB, TRIM49B, PAQR5, SLITRK2, LUZP4, MOB3B, MADD, CNGA1, OPRL1, MADCAM1, RAB40C, CHRNE, ZNF492, GNAT3, SYN1, ZFP91, GLRA2, CD200R1, MCF2, SIPA1, NAGLU,
ZNF682, SRCAP, CRX, SSX2, FUT5, POU3F3, WNT8B, PITX3, NR6A1, MST1R, AGRP, ADGRB1, DIAPH3, POFUT2, ADCY10, CIITA, SSTR1, CNTFR, LORICRIN, H2AP, SCAMP5, POU3F4, SCN8A, HCN2, OR10C1,
OVOL3, ATP10B, CHRNA2, PCDH11X, MEP1B, CD5L, NTRK3, ADAM19, DAO, PUS3, ERN1, COLEC10, PHEX, KRT3, PAX3, PCDHB8, ONECUT1, ADAM20, PRR5L, SLC39A2, KMT2D, CYSLTR2, ASIC3, OR1A2, USP5,
OR10H2, FZD7, CA6, OR2F2, TMSB4Y, DNASE1L2, TACR3, TBL1Y, SLC19A3, NOX5, PRLH, XPNPEP2, SLC13A2, ALOX12, VENTX, OLIG2, ZNF710, KCNAB2, CDK5R2, SIX6, GJA8, RNASE12, RXYLT1, AVPR1A, WNT7B,
LHX3, SLC12A3, KIR3DL2, RNASEL, GPR176, SLC66A3, CTC1, RNF186, KCNH1, PACC1, OR10H1, RXFP3, ACR, FN3K, DDC, SSX4B, NOX3, ONECUT2, ABHD3, SEMA4F, MAGEA10, FAM110D, GBA1, PAPPA2, GPR75,
S100G, CHST5, DAGLA, RASA4B, SLC25A30, INSIG1, PRR5, CMKLR1, TAS2R4, CAMKV, BPY2B, LARGE1, LMX1B, OPRD1, HERC3, RAB3A, IFNA7, SYTL2, RECQL5, CFAP410, DIPK2B, CALB2, FPGT-TNNI3K, CHIA, CA1,
VIPAS39, KCNC1, ADAMTS7, TVP23B, REPS2, CD3E, UCN, EEF1AKMT4-ECE2, GAL3ST4, GIPC2, GPR171, NECTIN1, SIRT6, NUDT11, NPBWR2, UCP3, HIP1R, UGT1A8, SYT12, DMTN, GPR68, WDR4, ADRA2C, NEUROD4, FOXN1,
LCT, USP19, MC2R, SMPD1, LOC107985101, SIRT4, CA5B, GP6, PGR, TRANK1, CACNA1F, CCDC15, PLCD1, SMIM5, GPC5, HTR4, UNC5C, S100A5, BCOR, CDKL5, DOT1L, RORB, PLCH2, SPMAP2, OBSCN,
HTR1D, CNNM1, BCL3, BCO1, PCDHB11, CRYBA2, CHEK2, SLC22A8, CHRNA4, LGALS12, PEX5L, CHP2, CTDP1, HOXB8, KAT2B, NXPE4, LOC124903372, CTAGE1, CYP4F2, GUCA2B, RBPJL, PDCD6, PPEF2, PEX6, PRAMEF10

Decreased expression (1000):
MRPS2, MRPS16, ABL1, FIS1, HSD17B11, RPIA, DHRS7, CCDC86, CNDP2, ARID5B, HACD3, DNAJA3, GTPBP8, TIMM9, PPP2R3C, TUBB6, DSG2, ZDHHC6, PGAM4, THAP11, SLC5A6, DNM1L, PUF60, ACOT9, ISOC1,
POLR2I, VAT1, CDK7, COG7, C2CD5, YTHDF1, CD320, RPN1, PTPRK, BDH1, LDHD, TOPBP1, DFFA, ITFG1, FAIM, FBXL12, DERA, KDM3A, PLK1, UBE3C, ERO1A, MACF1, NCK1, TRIB3, PPP2R5E,
TES, CCT7, PRKCD, DUSP6, SLC7A5, ADI1, KRT23, ANKRD10, NGRN, ATP6V0B, COPG1, LOC127933115, HEATR1, IARS2, TARBP1, TOR1A, MLEC, PEG10, MTFR1, IDH1, TM9SF3, PKIG, DNAJC5, TCFL5, TRAPPC3,
STOML2, NACC2, SNRPC, HSPA5, CCNB1, LYPLA1, IFRD2, PRPF19, MYL6B, DDX47, CCT4, CASP3, GNAS, PRDX4, MAP3K4, TRIP10, GNA11, GABPB1, SCAND1, WASHC5, PDIA6, BLMH, TMEM147, NISCH, IARS1,
DENND10, RRP12, TMEM214, UQCC1, RAB8A, GFUS, TBC1D4, ABT1, SAE1, RPS5, TRAP1, SUPV3L1, MRPS15, NIT1, DNAJC9, LMAN2L, ABITRAM, SSR3, GRID1, TATDN2, TLE1, FBXW2, SNX17, EIF3CL, SCRIB,
ANAPC1, BSG, RABEPK, SNX6, ATRAID, KDM1A, MRPL3, ZMYM4, STARD7, NUP62, RPS29, FAM216A, TTC27, MMP24-AS1-EDEM2, TICAM1, CDK8, NUDT15, YBX3, TRAM1, LRRC47, RBBP4, MMS19, PPM1G, GTF3C3, DDB1,
RPS9, KLHDC3, TMEM50A, CHMP4B, TM9SF4, ERLIN1, P4HA1, MRPS22, SLC35A1, RPS12, LBR, TOMM22, HSD17B10, MYDGF, ERC2, SNRNP40, HP1BP3, TMEM109, SUPT16H, EIF2S3, VKORC1, RPLP1, RPL35, PIK3R4, CCDC51,
MRTO4, CBFB, AGBL5, JUN, TMED10, MCFD2, DNAAF5, DDOST, RPL12, PSMB7, CRYZ, SPATS2, CARS2, NUDC, COX8A, COPS7B, FAM168B, DDIT4, CDPF1, SPINT1, WDR12, DDX23, ANGPTL8, MAP2K1, PPIB,
TCTN1, TGIF2, MAPK13, PCID2, UTP20, NFKBIE, RAB5IF, LSM14A, NDUFS1, WDR82, ADO, DDX50, BRD3, PARK7, SS18L2, RPS11, PSMD8, RPS17, LRRC41, HS2ST1, SPAG4, MYL11, ABCE1, UNC50, TRIAP1,
METTL17, UBAC1, KCTD3, RPL23A, SLC16A3, PRSS8, SATB1, ERCC3, ALDH7A1, YARS2, NVL, TRIM8, STIP1, RPL9, KHDC4, EEF1E1, KPNA3, GLUL, TOMM70, EXOSC8, RAB4A, NOLC1, SERPINF1, SEC16A, RPS16,
XPO1, FANCG, SLC31A1, CHST15, LAPTM4A, POLR3E, LY96, MDN1, EEF1B2, CCNC, RPL13A, TMED2, RNF139, RTN3, CYB5R3, CTNNBL1, AK2, MED24, RDH14, NDUFB8, MTHFD1, PTBP1, MAPK6, TBC1D8, RPL14,
NMT1, SRSF9, MRM3, TWF2, CCL20, RGS2, AGFG1, TMOD3, SPDEF, AIMP2, SOAT2, NANS, PLEKHA5, NECAP2, ELAVL1, LPGAT1, PABPC4, DERL1, TSPAN14, MRPS27, TEAD4, SLC6A14, TAF11, RYK, FSTL1,
DNAJC13, SCD, NELFB, NTAQ1, RGS19, MOCS3, ZFAND1, GIGYF2, RPS15A, MFF, NCOA6, GSTM2, PDHB, LZTFL1, PALM2AKAP2, UROS, RPL32, MRPL34, KIF2A, SOBP, STAT1, STOM, OIP5, NDUFA8, IMP4,
RPS4X, GGA2, ALDH18A1, DHCR24, RPP30, PABPC1, RPS27A, NSDHL, OSBPL9, FBXW4, STAU1, RAB38, CANX, WDR76, TRAPPC12, RPL21, LPP, C5, DHX30, PLPBP, SCFD1, BYSL, URM1, DRAP1, POLE3,
ITGB2, DCTD, CTSH, LRPPRC, PRPSAP1, MTCH2, ZNF106, GNPAT, NT5C2, ADORA2B, COX15, PPP1CC, GNG10, MAIP1, YRDC, CHCHD3, KANSL1, BPIFA1, MPHOSPH6, STK25, DBNDD2, FKBP14, NOP10, TNFAIP3, PTCD3,
RPL7A, CUEDC2, MEAF6, EIF3I, CERS2, THOP1, AHCY, TBCB, PAFAH1B3, WDR18, ABCF3, MTIF2, SHMT2, MRPL33, APH1A, NIP7, HEY1, RPN2, TUFM, EIPR1, NSMAF, KANSL2, USP8, LAMP2, IST1,
PTK7, VAC14, MICU1, COX5B, SPRY2, ABHD10, EIF4B, ATP6V1G1, OXR1, GOLGA8N, MRPL23, PSMB8, PPL, TIMCC, REXO4, SRPRB, PTPN3, SIX1, WBP1L, TIMM23, PSMB2, CCT5, E2F6, SLC25A32, RPS3A,
NDUFS2, SOX9, RPS10, TOR1B, PBX3, PLOD2, MTRF1, AKAP11, PTEN, MRPL4, RPL30, MRPS7, CNBP, TXNDC5, CDV3, RABGAP1, GAPVD1, IER2, HEXB, INHBE, CS, FKTN, RAC2, PPP1R26, EIF4H,
NAT10, PLAC8, RPS6KA1, LHFPL6, LAMP1, TRIP6, ZNF593, PRDX1, GOLGA8A, TAF2, INSIG2, CCL3L3, TOMM34, LMO2, EHBP1, CAPNS1, UNC119B, DNAJA1, YARS1, IRAK1, ATP5MC3, GRINA, TBC1D31, SLF2, FAM3C,
KRT4, RPL41, IGFLR1, PLIN3, CNOT7, LGALS1, SLC2A10, EMC7, SSR4, IFITM2, PMPCA, RPS18, WFDC2, GHITM, TLCD3A, ISCU, PROS1, ACTMAP, CHCHD2, RPLP2, GATC, IL10RB, RFXANK, MTO1, RPS27L,
SSR1, ACSL3, PUS1, YME1L1, PCGF1, HIRIP3, PSMD5, HSD17B12, KIF2C, GTF3C2, ERBB2, ASXL2, SLC35A5, NR2F2, KRT18, SRRM1, CUTC, ZNF544, RPP40, TUBB4B, DSN1, APMAP, FZD10, SET, GLRX,
MTRR, ACOD1, FKBP1B, SUCLG2, CHIC2, PPRC1, GSTP1, NDUFA10, ENTR1, LAS1L, PARN, DDR2, FOSL1, XRCC6, BFAR, PSMD7, TMEM43, MRPS35, TOR1AIP1, SRSF7, NFU1, COL9A3, UBE2M, IFITM3, GSDME,
SCAP, CHI3L2, ASXL1, RPS24, ANAPC5, OSBPL11, LOC124907782, BMAL2, ATP1B1, FAH, PUM2, PIK3CB, DEK, TCEA2, TRIB1, NCOA4, SLC29A2, CNPY2, VAPA, TERT, NOP53, MRPS18A, EIF3B, TNNC2, RFK,
GTF3A, NCK2, ATP6V1A, PTPN11, TIMM10B, ATAD2, NAP1L4, CDK5RAP1, PSTPIP2, BANF1, IFRD1, CALM3, TRIM28, PIH1D1, MAPKAP1, RAB7A, HSD17B7, ACTA1, SDAD1, BTBD2, EEF1A1, SPTLC1, RPL18A, TPT1, ADIPOR1,
UBA52, PLIN2, RTF1, S100P, GALNT6, GNG5, RPS13, GAMT, AMOTL2, ZNF146, CCT3, MMADHC, M6PR, NOL8, EEF2, WDR7, HSPA1B, ACTN1, PRKAR1A, NAA16, COX6A1, MYCBP, COQ9, SEH1L, NAGPA,
ECHDC2, CCDC93, DPM2, ABCC10, GTF2F2, MEST, ZBED2, UBAP2, ATP1A4, FZD4, COMMD1, DKC1, CTDSP1, ASRGL1, PLEKHJ1, DNAJC7, PLOD1, SACM1L, GID8, RPS19, GPX4, OGFOD1, GOLT1A, PFDN2, PLOD3,
LUC7L2, NME6, UGP2, PCMT1, RAD17, FKBP15, KCMF1, ZNF512B, SERPINH1, SKIC2, HOOK2, UBFD1, GBE1, SAC3D1, NDUFAB1, G3BP2, FOXK2, LTA4H, PRPF6, SLC4A1AP, NOL11, PLK2, LIMA1, POLR2E, ACP2,
TOMM6, FGG, ANP32B, NT5DC2, SMPD4, RLIM, COX7C, HIPK3, LOC128031832, DDX1, PPT1, PPP6C, CFAP20, ATP9A, RBM39, MDH1, RPL18, STX4, HSPA9, HSPE1, RPLP0, PHB2, EMC8, PAM16, YWHAE,
SERBP1, ETV4, EIF6, RNF187, BMP4, TRIM13, FUBP3, RPL8, NUPR1, PTPRM, SEC11A, SELENOW, RAB5B, SETD3, QARS1, TWNK, ZNF638, FCGR1A, UQCRFS1, TMBIM6, COPZ1, DPF2, FANCE, RUVBL1, ZFR,
CHI3L1, AQP5, COX7A2L, EIF3J, PPIC, NPIPB5, BCL2L1, BCAT1, DSCC1, SDF2L1, PSMA3, MGA, NOC3L, RTN2, POGK, RPS7, TMEM45A, ZMPSTE24, GRPEL1, UBA5, EHD4, MKNK2, SIX2, NDUFB11, SGK1,
WDR1, AZGP1, GPAA1, TBC1D2, SLC25A36, PCLAF, PEX14, SEC61A1, VTI1B, MVP, PTPRA, CCDC59, UBE2V1, HNRNPC, RLIG1, HLA-E, U2SURP, TM9SF1, VAPB, MS4A3, STX16, ATP5F1A, EBAG9, ATP7B, FTO,
DYNC1I2, TEX2, COX6C, NONO, PIGT, FZD1, ZNF652, NLRP2B, NARS1, CDC34, ATP6V0E1, CCNH, CHEK1, NXT1, RNASE3, RPS2, EIF4EBP1, CP, MYH9, NDUFC1, SPG21, PDCD11, IFNAR1, PRRC2B, MARCHF5,
TSTD2, REEP5, POLR2J3, RAD23B, CCNB2, P4HB, RIC8A, CRELD2, KDELR2, EXTL2, XPNPEP1, KARS1, LDHA, ZDHHC4, GLO1, PPIA, RPL17-C18orf32, SLC29A3, NDUFB4, IER5, SDHC, TRIM44, AURKB, FBXO7, INTS8,
NBPF3, SENP6, RPL27, ACSL4, ADSL, P2RY2, NDFIP1, MTDH, BCAP31, CERT1, MRPS31, FAM20B, ZZZ3, SLC66A2, DOLPP1, UBA2, SMYD2, MFAP1, RMDN3, HTD2, PPA1, ASCC3, EPHX1, TPR, CD83,
PNO1, RABGGTB, BRD3OS, PPP1CA, LRP5, UTP25, CUL1, PMEPA1, ARF1, RNF220, SMIM7, REEP1, UBC, ALDH9A1, MRPL57, AURKA, INTS12, TNNI2, CLPP, ACTA2, AK6, TMEM268, UQCR11, NELFCD, ZMIZ1,
MEA1, HAUS7, TMCC1, SYNCRIP, RRAGC, ALG5, RPL3, SURF2, PEPD, A2M, SAA4, NASP, PSMB10, NFYB, RFXAP, RPL27A, SMU1, TARBP2, CRLF1, ARL8B, AP3S1, CASP7, LARP4, SLC52A2, PHB1,
CARS1, ALOX5AP, PUS7, GTF2H3, LIMS1, CTSB, PBX1, USP14, DUS1L, ANKRD27, AGMAT, VPS37C, FTH1, TMEM35B, PUM1, RPL28, PPP1R8, ETHE1, ARPC5L, STX10, STN1, RNPEP, STATH, RPL22, NME7,
UQCRQ, MXI1, TMEM14B, VPS26A, SMC3, MT2A, SLC25A3, UQCR10, ZCCHC8, SQLE, MEMO1, GYS1, RRP9, ARHGEF3, TMX1, HIF1AN, METTL22, FBXL6, POGLUT1, PSENEN, TNPO1, MRS2, CASC3, POLR2M, CYP51A1,
DAD1, PTP4A2, WASF1, GOT2, MSL1, ATP5PD, DCAF6, IPO4, LONP1, MYCBP2, MOAP1, GCSH, VEGFA, CDC37, CMTM6, SH3GLB1, UQCRC1, RPL38, PSPC1, MPHOSPH8, GNL3, CIRBP, BCS1L, KRT5, GYG1,
ASCC1, GTF2IRD1, CRTC3, SORT1, MZT2B, CEBPB, SMIM10L1, PPP4C, PSMB5, SMARCD2, GUSB, BZW1, MSMO1, RPL4, SLC35F2, METTL9, CIAO2B, TRAK2, USP39, KIZ, PUDP, AAR2, TFPT, RAN, BHLHE41
